Organism: Homo sapiens
Source: Harmonizome dataset LINCS L1000 CMAP CRISPR Knockout Consensus Signatures
Set type: gene perturbation
Association: gene-gene associations by differential expression of gene A following perturbation of gene B
Measurement: gene expression by L1000 assay

Increased expression (250):
S100P, CSTA, CLU, GPX2, CXCL8, CXCL10, S100A9, IFI27, CAMK2N1, ASS1, VEGFA, S100A8, CYP4B1, KCNN4, NPIPB3, SLC12A2, LCN2, DDIT3, SELENBP1, NR4A2, AKR1C2, CEACAM6, ADIRF, RPS4Y1, AKR1C1,
LXN, CTSD, NDRG1, KRT17, FRS2, ATF3, SLPI, GBP2, IFI44L, CTSB, KRT7, ATP8B1, CHAC1, CFB, SERPINB1, RARRES2, TBX2, S100A2, GDF15, SCNN1A, C3, PHLDA1, AMIGO2, ABCC3, FN1,
BAMBI, PCNA, TGFBI, MUC5B, H2BC5, DNAJC12, AREG, DNAJB9, ATP9A, ZNF160, COG7, SLC7A11, TRIB3, KRT18, WARS1, GPR137B, AGR2, JUP, TNFSF10, PYCARD, AKR1B10, FBN2, ABHD4, RIN2, TSC22D1,
EPHA2, SOX9, PTN, PLAU, TCN1, UFM1, BHLHE41, ADGRG2, ZNF721, CD55, TACSTD2, KRT8, TNFRSF10B, GJA1, BIK, TGM2, SCAND1, CXADR, SIK1, TRIM29, ELF3, MSLN, SEMA3C, H2AC6, CXCL9,
GBP1, SQSTM1, COMT, KRT81, PERP, ASNS, GPRC5A, LRP4, RHBDF1, OAS1, LDOC1, IDO1, IL18, NMRK1, RGCC, POLDIP2, CTNND1, RARRES1, JAG1, TOX3, ZNF611, SEMA3B, SKAP2, MVP, GOLGB1,
KRT14, SULT1C2, AKR1C3, IFRD1, TSPO, EPS8L1, ALOX5AP, RAB11FIP1, DUSP6, TUBA4A, RRAS, TMPRSS4, CNTN1, PFDN4, BLNK, GRN, CAPG, S100A11, SCPEP1, SRGN, YPEL5, ZNF185, AP1G2, FBXW12, KYNU,
ETFB, NPEPL1, ITGB4, ZBED2, OSBPL2, ITGAV, ISG20, FAM114A1, IKBKE, MANF, ECM1, CXCL11, PLAUR, CST1, COMP, NVL, ASPH, TMX4, PLEKHM1, CAST, RBCK1, SLC30A1, UBE2L6, TGFBR2, PHLDA2,
TFF1, CCN2, MXRA5, MIR22HG, PPP1R16B, GPX1, PSMF1, PPP1R15A, BLVRB, STAB1, CXCR4, POLR1B, IL1B, TFPI2, PLCB4, RRBP1, PPP1R3C, HSPA6, PSCA, SLC2A1, EIF1AY, NEDD9, JUNB, AHR, CST4,
MAP4K4, RABAC1, PJA1, GABRE, PLXNB2, MICALL2, GALNT3, LGALS3BP, CEMIP, MAST4, MAF, IFIT3, ARMCX3, CFD, ZMYND8, HBEGF, ZNF91, IL1R1, DHRS2, CEACAM7, GUSBP3, ZNF83, TESC, FRMD4B, NEBL,
PDIA4, LTB, LYPD1, GLRX, PTPRCAP, CDS2, GPRC5C, HAUS2, FLRT3, ALDH3A1, SLC75A1, CDKN1A, DDRGK1, MPHOSPH8, KRT13, NFKBIE, DNAJB2, TRIM22, ZC2HC1A, TST, NADSYN1, EPHB2, SERPINB8, LGALS3, AOPEP

Decreased expression (249):
PRR7 PROM1 LMNB1 RAD23B TSPYL5 KIF20A LTF FABP7 DAPK1 F12 MYBPC1 HOXC6 CHP1 TMSB15A NUSAP1 POSTN CCNA2 OIP5 MFHAS1 IARS2 TYRP1 ATAD2 COL3A1 PBK CCNF
SUB1 SFRP1 NRN1 DLGAP5 POLE2 FOXM1 IMPA2 NEK2 ANXA6 FBXO5 MSX1 PSRC1 LUM GUCY1A1 SELL ALDH1A2 DBF4 EIF5A PLK1 ASPN C1orf115 SLC3A1 CDC20 MAD2L1 KIF18B
ANP32E APOBEC3B UGT2B28 RFC5 MAGEA12 CXCL12 PRC1 CEP55 SHCBP1 MEX3D HMGB2 HOXC10 ASCL1 DLK1 NCAM1 FBXO11 SDC2 NDN STMN1 SKP2 SEPHS1 ZBTB18 SLC1A1 TRIP13 MCM10
MCM6 MCM5 CENPN AMD1 ANPEP TTK IKZF1 FANCI RAD51 SRPX HNRNPL CDCA4 RASGRP1 FAR2 BIRC5 TEAD4 TAF15 NDC80 HELLS DEPDC1 IQGAP2 MAGEA3 TPD52 GOLM1 COL1A2
CDT1 CHST2 CPVL TLCD3A MSH2 CHI3L2 SPC25 MYB SI TBC1D31 NLGN4X BCL11B PDZK1 TNFSF13B LMNB2 CCNE2 NEIL3 TEX30 SPAG6 SIAH2 NSD2 PDZRN3 CDCA3 ARID4A ZNF423
ARL6IP1 BUB1 BAG2 CCL18 CEP76 ENO2 GRB14 GTSE1 DNMT3B GTF2H4 DMD MYBL1 ASF1B SCN3A KIF4A SLC25A15 MSL2 RAD51AP1 LBR MIS18A LAMC1 DUT STOM ZIC1 HMMR
ADI1 CD302 TAF5 MICB TDO2 MT1M COL6A2 HMGB3 UBE2C TMEM38B MTTP SPDL1 SRM GABRP LSM6 CDC7 LAMP5 FAM120A SMC2 IL13RA2 SACS FMO1 DPY19L2P2 ISL1 CALML5
NSMF PIMREG MFAP5 BUB1B TOP2A E2F8 ADCY7 DCLK1 MYBL2 FAM234B YKT6 SELENOW USP13 AURKA PLTP RACGAP1 DBN1 NUCKS1 SLC16A1 PCSK1 ARHGAP11A NUTF2 EXO1 CRIP1 CNN3
HMGN3 LIG1 RMI1 CDC6 RAD54B RFC3 UNG FKBP10 GAS1 REV3L GINS1 PACSIN3 FOXN3 PRMT1 DRC9 CIT BRCA1 NCAPG2 RPS6KA5 ECT2 NOLC1 NRGN MCM2 HS3ST1 KIF14
MPHOSPH9 TPX2 FAM216A SLC2A4RG TMPO AMDHD2 SEPTIN6 DNA2 PRPF19 PRKDC F13A1 WDR76 ANP32A FNBP1 RORA NPM3 NUDT21 ADAMTS3 DSCC1 RNF138 AKAP7 HMGA2 OAZ2 HAS2

Gene list: INCENP
inner centromere protein antigens 135/155kDa. In mammalian cells, 2 broad groups of centromere-interacting proteins have been described: constitutively binding centromere proteins and 'passenger,' or transiently interacting, proteins (reviewed by Choo, 1997). The constitutive proteins include CENPA (centromere protein A; MIM 117139), CENPB (MIM 117140), CENPC1 (MIM 117141), and CENPD (MIM 117142). The term 'passenger proteins' encompasses a broad collection of proteins that localize to the centromere during specific stages of the cell cycle (Earnshaw and Mackay, 1994 [PubMed 8088460]). These include CENPE (MIM 117143); MCAK (MIM 604538); KID (MIM 603213); cytoplasmic dynein (e.g., MIM 600112); CliPs (e.g., MIM 179838); and CENPF/mitosin (MIM 600236). The inner centromere proteins (INCENPs) (Earnshaw and Cooke, 1991 [PubMed 1860899]), the initial members of the passenger protein group, display a broad localization along chromosomes in the early stages of mitosis but gradually become concentrated at centromeres as the cell cycle progresses into mid-metaphase. During telophase, the proteins are located within the midbody in the intercellular bridge, where they are discarded after cytokinesis (Cutts et al., 1999 [PubMed 10369859]).[supplied by OMIM, Mar 2008] (NCBI Entrez Gene Database, 3619)
Link: https://ncbi.nlm.nih.gov/gene/3619
